Organism: Homo sapiens
Source: Enrichr library LINCS L1000 Chem Pert
Set type: genes differentially expressed after treatment with a drug or compound
Resource: https://clue.io/

Up-regulated or higher (27):
AHCYL2, ANGEL2, ANO2, APOE, ASGR2, BICC1, CD247, CHMP4A, CRAT, GABPB1, GAP43, HAX1, HOXA5, HSPA13, IL17RC, IPO7, ITPK1, KCNK5, KCNK7, MPP3, NR0B2, PCLAF, PLPBP, PPFIBP2, PPIA,
UCP3, ZBTB3

Down-regulated or lower (38):
- E2F2 (E2F transcription factor 2)
- CHP2 (calcineurin like EF-hand protein 2)
- CLDN7 (claudin 7)
- DHDDS (dehydrodolichyl diphosphate synthase subunit)
- GP2 (glycoprotein 2)
- CDC42EP4 (CDC42 effector protein 4)
- ADSS2 (adenylosuccinate synthase 2)
- EMC7 (ER membrane protein complex subunit 7)
- AGL (amylo-alpha-1,6-glucosidase and 4-alpha-glucanotransferase)
- COL4A3 (collagen type IV alpha 3 chain)
- BMP1 (bone morphogenetic protein 1)
- PPID (peptidylprolyl isomerase D)
- ABCF3 (ATP binding cassette subfamily F member 3)
- ZNF862 (zinc finger protein 862)
- ABCC5 (ATP binding cassette subfamily C member 5)
- AQP7 (aquaporin 7)
- CIB2 (calcium and integrin binding family member 2)
- CASP2 (caspase 2)
- RPA1 (replication protein A1)
- CYP2A6 (cytochrome P450 family 2 subfamily A member 6)
- CHPF2 (chondroitin polymerizing factor 2)
- MYCBP (MYC binding protein)
- ASAP3 (ArfGAP with SH3 domain, ankyrin repeat and PH domain 3)
- AKR1C1 (aldo-keto reductase family 1 member C1)
- RREB1 (ras responsive element binding protein 1)
- CASKIN2 (CASK interacting protein 2)
- NPEPL1 (aminopeptidase like 1)
- CDC14B (cell division cycle 14B)
- ATP5PO (ATP synthase peripheral stalk subunit OSCP)
- ENPP1 (ectonucleotide pyrophosphatase/phosphodiesterase 1)
- SPAG7 (sperm associated antigen 7)
- HAVCR1 (hepatitis A virus cellular receptor 1)
- FN1 (fibronectin 1)
- REEP4 (receptor accessory protein 4)
- BBIP1 (BBSome interacting protein 1)
- DTNA (dystrobrevin alpha)
- ERBB3 (erb-b2 receptor tyrosine kinase 3)
- TMEM230 (transmembrane protein 230)

Set: CPC006 SW948 6H-gw 843682x-10.0
